Organism: Homo sapiens
Source: Enrichr library LINCS L1000 Chem Pert
Set type: genes differentially expressed after treatment with a drug or compound
Resource: https://clue.io/

Up-regulated or higher (90):
HNRNPH3, B9D2, FAM13B, CEP72, COL8A2, NR2F6, BTF3P11, CDH3, CBLL1, APOE, ATXN10, ZNF148, SMC1A, IER3IP1, BAIAP3, HIGD1B, JUN, NSUN5, COTL1, PTPN21, CLIP1, SMNDC1, HHLA1, ADH5, AFF1,
GZMA, DRD2, CDC14A, CYP2W1, DYNC2LI1, UBQLN2, CLN5, BCL10, MSX1, ACTG1, ITGAE, KAZN, ARL2BP, ST3GAL6, DIPK2B, APMAP, FBXW10B, AK2, TANC2, PRDX3, ASRGL1, PODNL1, PSMG1, TGFB2, ZNF443,
ATF1, PRL, AP1M2, RARB, BCKDK, CCL17, EPOR, UBE2C, TBC1D1, ITGA4, COPZ2, DBH, MRM1, PNLIPRP2, TMCC1, SLC5A6, SNCA, CYP3A43, C2CD5, ADCY9, ALDH18A1, CROCC, POLR3G, DIP2C, REEP4,
ITGB3, MNAT1, CNOT2, KRT5, ACTN4, CPSF7, EDA, NEU2, CCL25, GRID2, ERG, TNFAIP8, HECW1, MAIP1, MCM3

Down-regulated or lower (42):
- TERF2IP (TERF2 interacting protein)
- IDS (iduronate 2-sulfatase)
- ANKRA2 (ankyrin repeat family A member 2)
- RAI14 (retinoic acid induced 14)
- DDX3X (DEAD-box helicase 3 X-linked)
- CAPRIN1 (cell cycle associated protein 1)
- RECK (reversion inducing cysteine rich protein with kazal motifs)
- CCND3 (cyclin D3)
- AGPAT4 (1-acylglycerol-3-phosphate O-acyltransferase 4)
- DNMBP (dynamin binding protein)
- DYRK1A (dual specificity tyrosine phosphorylation regulated kinase 1A)
- APOL5 (apolipoprotein L5)
- BID (BH3 interacting domain death agonist)
- GRN (granulin precursor)
- EHD3 (EH domain containing 3)
- NUS1P3 (NUS1 pseudogene 3)
- ICAM1 (intercellular adhesion molecule 1)
- FPGS (folylpolyglutamate synthase)
- CNIH1 (cornichon family member 1)
- CENPC (centromere protein C)
- MAPKAPK2 (MAPK activated protein kinase 2)
- COL5A1 (collagen type V alpha 1 chain)
- TLCD3A (TLC domain containing 3A)
- BZW1 (basic leucine zipper and W2 domains 1)
- EGFR (epidermal growth factor receptor)
- XPNPEP1 (X-prolyl aminopeptidase 1)
- EPS8L2 (EPS8 signaling adaptor L2)
- CAPNS1 (calpain small subunit 1)
- FZD7 (frizzled class receptor 7)
- CYLD (CYLD lysine 63 deubiquitinase)
- ARL4C (ARF like GTPase 4C)
- KIF14 (kinesin family member 14)
- API5 (apoptosis inhibitor 5)
- EML3 (EMAP like 3)
- LYRM1 (LYR motif containing 1)
- E2F4 (E2F transcription factor 4)
- CREBBP (CREB binding lysine acetyltransferase)
- PCM1 (pericentriolar material 1)
- DAXX (death domain associated protein)
- P4HA2 (prolyl 4-hydroxylase subunit alpha 2)
- LHCGR (luteinizing hormone/choriogonadotropin receptor)
- CHRNA3 (cholinergic receptor nicotinic alpha 3 subunit)

Gene set: CPC006 PC3 24H-bibr1532-80.0
